RRAS
Homo sapiens, Harmonizome dataset CM4AI KOLF21J CRISPRi Gene Perturbation Atlas

related RAS viral (r-ras) oncogene homolog.  (NCBI Entrez Gene Database, 6237)

Set type: gene perturbation
Association: gene-gene perturbation associations by differential expression of gene A following perturbation of gene B
Measurement: gene expression by RNA-seq

Increased expression (259):
LDHAL6A, LCP2, CC2D2B, BCAS1, NRN1, WEE2, LRG1, TMPRSS12, FAM221B, SHISA8, TLCD2, ERAS, ENPP6, ACTA1, USP50, DEFB134, GLIPR1L2, SBSN, GYPB, C2CD4A, ADTRP, RRAD, HCLS1, NPIPA6, ACOT12,
NOX3, TEX46, LRRC61, PRSS21, UNC93A, CPB2, COL20A1, PRTN3, SPRR2E, UGT1A5, GLYAT, PAX3, CARD18, GPR52, GJA10, CDH9, SOX17, NPPC, UGT1A8, CYP2E1, TMEM100, SLC16A6, MPP4, CRYGB, HBZ,
MISP, CX3CR1, KCNE2, KCNE4, SMIM5, GMFG, SSTR5, DRP2, TRIM74, GPR20, MFAP4, TUBB1, RFPL3, GFAP, MYL3, RPS21-DT, PDF, GIPR, SRPK3, MIOX, WNT16, RAB36, HTR3C, OR7D2, MS4A5,
KRT80, OTOR, MYH6, H4C12, PEAK3, SEPTIN12, DUSP29, DNAI7, TMEM275, FYB1, ERVW-1, ADPRHL1, HNF1A, GPR84, LRRC73, TMPRSS11B, COL7A1, C1orf162, KLRC2, KLRC1, CD93, MYBPHL, ALB, PDE6C, TMEM212,
ISM2, DMP1, ABHD15, MPPED1, MS4A13, C1QL4, TBX3, ZAN, MYH13, OR2AT4, ANXA10, SLC6A7, BTNL3, MBOAT4, CHRFAM7A, CIDEA, MAGEB17, PDCD5, RSPH10B, CTF1, NUPR1, CALML6, BARHL2, ALOX15B, NUTM2D,
POU3F2, PSORS1C1, PDCL2, GABRR1, C11orf91, CPSF4L, EFCAB3, GML, POF1B, ZNF541, GP5, WFDC1, GP2, DNAH12, ZNF703, SULT2A1, RAD21L1, ZNF132, AQP10, CHRM1, NELL1, GPR146, SDSL, SLC6A20, PADI6,
OTX1, AGAP2, GSTA1, MOBP, MYH7B, BTBD19, KCNA2, ZC3H12D, RNF39, THEMIS, VCAM1, HK3, RHAG, ZBED6, LY96, SMCO3, LHB, MEPE, SAR1B, TG, SLC16A11, CLUL1, KCTD20, FASTK, ENPP3,
CCNL1, MOB3C, C1QTNF2, RDH16, PLEKHN1, RSL24D1, PLEKHM1, FAM162A, EIF4E2, REST, EID2, RPS15, DRC2, RASA2, TIPIN, THAP9, FANCF, IQCJ, FTSJ1, ACRBP, ARMC2, ARV1, KIF21A, NT5DC3, CDHR4,
RASL11A, GOLIM4, SRP14, NDUFAF5, KLHL24, SLC25A12, PSMD12, LAMTOR4, RPL10A, TMEM145, FAM234A, PACRG, SV2B, CMPK2, NOP2, RABGGTB, TNFAIP6, HYI, ZNF213, TEX15, NOPCHAP1, AURKAIP1, MTX2, CASKIN2, AMDHD2,
DAZAP1, MAPK13, LLGL1, SPRY1, POLR2F, P4HTM, CAMSAP3, HAS2, PCP4, ARL11, CEP295, RDH13, RABGGTA, FKBP1B, ID4, EFCAB8, ARHGAP10, RPL41, MRPS6, KDM7A, MAGOH, EFNB3, HTR1D, CRPPA, CSTB,
PLOD3, ARPC3, RPH3AL, RPL28, INF2, ZDHHC8, PKNOX2, CPEB1, MAP2K3

Decreased expression (132):
- ZSCAN31 (zinc finger and SCAN domain containing 31)
- SMCO2 (single-pass membrane protein with coiled-coil domains 2)
- GPSM1 (G protein signaling modulator 1)
- KCNJ11 (potassium inwardly rectifying channel subfamily J member 11)
- PGF (placental growth factor)
- C1GALT1 (core 1 synthase, glycoprotein-N-acetylgalactosamine 3-beta-galactosyltransferase 1)
- PIGO (phosphatidylinositol glycan anchor biosynthesis class O)
- NR4A3 (nuclear receptor subfamily 4 group A member 3)
- EVPL (envoplakin)
- MYL7 (myosin light chain 7)
- IL2RB (interleukin 2 receptor subunit beta)
- C2orf80 (chromosome 2 open reading frame 80)
- MDFIC2 (MyoD family inhibitor domain containing 2)
- SOX30 (SRY-box transcription factor 30)
- SHBG (sex hormone binding globulin)
- TMEM86A (transmembrane protein 86A)
- CYP2C19 (cytochrome P450 family 2 subfamily C member 19)
- ANKRD31 (ankyrin repeat domain 31)
- BOLL (boule RNA binding protein)
- RAPSN (receptor associated protein of the synapse)
- TNFAIP3 (TNF alpha induced protein 3)
- FDXACB1 (ferredoxin-fold anticodon binding domain containing 1)
- BCO2 (beta-carotene oxygenase 2)
- WNT9B (Wnt family member 9B)
- GDF5 (growth differentiation factor 5)
- HAPLN2 (hyaluronan and proteoglycan link protein 2)
- CBLN1 (cerebellin 1 precursor)
- SP140 (SP140 nuclear body protein)
- NXPE1 (neurexophilin and PC-esterase domain family member 1)
- PCDHA3 (protocadherin alpha 3)
- ARHGDIB (Rho GDP dissociation inhibitor beta)
- PROKR1 (prokineticin receptor 1)
- ASPG (asparaginase)
- ZNF230 (zinc finger protein 230)
- GBA3 (glucosylceramidase beta 3 (gene/pseudogene))
- AQP7 (aquaporin 7)
- ZGLP1 (zinc finger GATA like protein 1)
- NLRC5 (NLR family CARD domain containing 5)
- SYT15B (synaptotagmin 15B)
- ADAP1 (ArfGAP with dual PH domains 1)
- CD200R1 (CD200 receptor 1)
- GCOM1 (GCOM1, MYZAP-POLR2M combined locus)
- GRIN3A (glutamate ionotropic receptor NMDA type subunit 3A)
- ANKRD61 (ankyrin repeat domain 61)
- OLFML1 (olfactomedin like 1)
- FAM177B (family with sequence similarity 177 member B)
- PF4 (platelet factor 4)
- C11orf96 (chromosome 11 open reading frame 96)
- CSDC2 (cold shock domain containing C2)
- HMCN1 (hemicentin 1)
- C12orf60 (chromosome 12 open reading frame 60)
- RANBP17 (RAN binding protein 17)
- ZBTB21 (zinc finger and BTB domain containing 21)
- TYRO3 (TYRO3 protein tyrosine kinase)
- TRAF2 (TNF receptor associated factor 2)
- PTK2 (protein tyrosine kinase 2)
- STBD1 (starch binding domain 1)
- KIAA1549 (KIAA1549)
- MYO3B (myosin IIIB)
- DIRAS1 (DIRAS family GTPase 1)
- AHDC1 (AT-hook DNA binding motif containing 1)
- SLC46A1 (solute carrier family 46 member 1)
- NBPF20 (NBPF member 20)
- TIMP4 (TIMP metallopeptidase inhibitor 4)
- CBR3 (carbonyl reductase 3)
- MRPS22 (mitochondrial ribosomal protein S22)
- PRORP (protein only RNase P catalytic subunit)
- ADAM9 (ADAM metallopeptidase domain 9)
- DIO2 (iodothyronine deiodinase 2)
- TMEM54 (transmembrane protein 54)
- PARP4 (poly(ADP-ribose) polymerase family member 4)
- LDAH (lipid droplet associated hydrolase)
- FAM185A (family with sequence similarity 185 member A)
- MFSD6 (major facilitator superfamily domain containing 6)
- DNAJA4 (DnaJ heat shock protein family (Hsp40) member A4)
- ZNF707 (zinc finger protein 707)
- GADD45A (growth arrest and DNA damage inducible alpha)
- ZHX1 (zinc fingers and homeoboxes 1)
- CSPG5 (chondroitin sulfate proteoglycan 5)
- FAM24B (family with sequence similarity 24 member B)
- CRADD (CARD and death domain containing adaptor protein)
- BICD1 (BICD cargo adaptor 1)
- ANGPT1 (angiopoietin 1)
- POLR1A (RNA polymerase I subunit A)
- GON4L (gon-4 like)
- C7orf78 (chromosome 7 open reading frame 78)
- GRM1 (glutamate metabotropic receptor 1)
- TACR1 (tachykinin receptor 1)
- ABCG2 (ATP binding cassette subfamily G member 2 (JR blood group))
- CAPN3 (calpain 3)
- GHRHR (growth hormone releasing hormone receptor)
- NDUFS5 (NADH:ubiquinone oxidoreductase subunit S5)
- LGALS9 (galectin 9)
- ZIC1 (Zic family zinc finger 1)
- CSTF1 (cleavage stimulation factor subunit 1)
- LEFTY2 (left-right determination factor 2)
- STEAP1 (STEAP family member 1)
- NIPA1 (NIPA magnesium transporter 1)
- CREBRF (CREB3 regulatory factor)
- SHROOM1 (shroom family member 1)
- ZNF254 (zinc finger protein 254)
- KCNT2 (potassium sodium-activated channel subfamily T member 2)
- CNOT6 (CCR4-NOT transcription complex subunit 6)
- ABCF1 (ATP binding cassette subfamily F member 1)
- EBLN2 (endogenous Bornavirus like nucleoprotein 2)
- BIRC5 (baculoviral IAP repeat containing 5)
- CCDC141 (coiled-coil domain containing 141)
- ADORA2B (adenosine A2b receptor)
- MRPL58 (mitochondrial ribosomal protein L58)
- BCAR3 (BCAR3 adaptor protein, NSP family member)
- PIP4K2A (phosphatidylinositol-5-phosphate 4-kinase type 2 alpha)
- ADGRA3 (adhesion G protein-coupled receptor A3)
- DYNC1H1 (dynein cytoplasmic 1 heavy chain 1)
- CEP76 (centrosomal protein 76)
- FBXO17 (F-box protein 17)
- VPS25 (vacuolar protein sorting 25 homolog)
- DUSP4 (dual specificity phosphatase 4)
- SLC27A1 (solute carrier family 27 member 1)
- SSH1 (slingshot protein phosphatase 1)
- TMEM102 (transmembrane protein 102)
- PRPF6 (pre-mRNA processing factor 6)
- NUCKS1 (nuclear casein kinase and cyclin dependent kinase substrate 1)
- SCAPER (S-phase cyclin A associated protein in the ER)
- IFNGR1 (interferon gamma receptor 1)
- MRE11 (MRE11 double strand break repair nuclease)
- PPP6R2 (protein phosphatase 6 regulatory subunit 2)
- TMEM200B (transmembrane protein 200B)
- LPGAT1 (lysophosphatidylglycerol acyltransferase 1)
- EID2B (EP300 interacting inhibitor of differentiation 2B)
- RPL9 (ribosomal protein L9)
- CDHR1 (cadherin related family member 1)
- ACAD10 (acyl-CoA dehydrogenase family member 10)
